Silenced gene: H2AC20
Species: Homo sapiens
Database: CM4AI KOLF21J CRISPRi Gene Perturbation Atlas, Harmonizome

Up-regulated genes (230):
CALML4, SAA4, PTPRT, HAMP, ARLN, ALDH3B1, SEPTIN12, FITM1, SUN3, KCNJ15, SCNN1B, TRAPPC10, CCDC152, ANKRD34A, CYP2D6, SAMD5, GSG1L, KCNE1, DSG3, SPTY2D1, PTPRH, SPG7, PABPC1L2A, KLK15, RHEX,
CT55, OR2A7, SOX1, CYP4Z1, SLITRK1, DENND2C, ST3GAL3, GRIA2, RGS4, RASGRF2, VCX, HES7, LILRB4, APLN, SIPA1L3, SERINC4, MANEA, BRI3, LRG1, PLET1, TRAF5, TMEM176B, CEP44, ZNF512, LOC128125816,
IKZF3, HTR3E, GOT1, OOSP1, APBB1IP, ITLN2, LRRC63, PCDHGB5, IRX5, KCNK9, TAS2R43, TNFAIP1, WNT2, TNFRSF13B, UCHL3, CIITA, GOLGA6D, APOH, GALNS, PCDHB12, FGF6, INSM1, SLC4A9, ADAM2, DRC7,
CDKN2A, NKPD1, FZD9, SIGMAR1, TMEM243, ASGR2, ATP13A4, DMBT1, FNDC1, MLC1, ZNF662, PLGLB2, ITIH6, IRF5, TMEM41B, SLC1A5, CLEC4D, ATOH8, GRIN1, SLC15A5, DNAJB7, FKBP1C, GGN, CLUL1, ADAM18,
CIB4, GBA3, ANKRD55, ENTPD3, DOK7, SP100, MELTF, ZIC4, SIGLEC9, SFTPD, KMT5B, OTOF, LOC124901449, HSD17B13, SPEGNB, SLC35D2, BHLHA9, BMX, KCNK18, NUDT18, MTARC2, PTGER1, POFUT3, SLC17A8, FUT4,
TAL2, NLRP6, SP3, HAO2, H4C15, PHF20L1, ELFN2, PNLIPRP2, KCND3, TMPRSS6, ZNF266, PRR23A, IQCF2, GDPD3, GLB1L3, CHRND, NPAT, RSPO1, IFTAP, ALOX15, SMIM35, HTRA4, DLL4, SRL, BAIAP3,
RNF17, ACSL6, SPDYE9, GOLGA8R, DPEP2, ATP1A4, TMEM31, CUL7, TAGAP, ZNF492, KLRK1, FHOD1, GGT5, FMO2, ELAVL4, C1orf162, MEIS2, CHRNA2, IGIP, SLC22A9, TAC1, MGAT4D, ZFP1, LYNX1, WDR64,
PLA2G12A, RASSF10, SIAH3, PNMA5, YIPF7, CRABP2, PARP3, NKAPL, CXCL16, SLFN12L, COL6A2, DMRTA2, VPS35, FUT3, LOC124905976, GOLGA6L4, P2RX7, ICAM5, LGSN, FRAS1, EPHB3, TSLIG3C, FCER2, PGR, TTC16,
ZNF491, SLC28A2, EXOC3L4, MS4A8, FAM43B, GLT6D1, PRRT1B, TPPP, DLK2, USP11, FAM131C, TRUB1, BOLA2B, NYNRIN, ADAR, ADAM7, GPR37L1, OR10A6, IFI27L1, MYLK2, CLCA1, ANKRD2, USP25, SYT5, PCDHGB3,
TXLNB, NFILZ, TMIGD1, PRSS51, AKTIP
